Organism: Homo sapiens
Source: Harmonizome dataset NIBR DRUG-seq U2OS MoA Box Gene Expression Profiles
Set type: drug perturbation
Association: gene-drug perturbation associations by differential expression of gene following drug perturbation
Measurement: gene expression by RNA-seq

Increased expression (25):
FAU LGALS1 RPS3 DDTL RPS7 RPL38 RPS5 RPL13A EIF4EBP1 ATP5PO RPS18 ELOB RPL18 RPL27 RPL34 IFI35 RPS21 RPS12 ATP5MF RPL36 EEF1D UPP1 RPL37 RPLP0 RPS14

Decreased expression (11):
TBC1D10A, NEDD4L, RALY, CAVIN1, ACTG1, PPP2R1A, PKM, POTEF, PTGES3, SPHK1, RSAD1

Set: DC-99-NQ50_10uM
Dose=10uM, 4-methyl-2-(2-oxo-3-(4-(trifluoromethyl)benzyl)imidazolidin-1-yl)-N-(pyridin-3-ylmethyl)thiazole-5-carboxamide, SCD inhibitor targeting SCD (Novartis, 25095148)
Link: https://pubchem.ncbi.nlm.nih.gov/compound/25095148
